Set: LRRC15
Species: Homo sapiens
Database: Harmonizome dataset LINCS L1000 CMAP CRISPR Knockout Consensus Signatures
Description: leucine rich repeat containing 15.  (NCBI Entrez Gene Database, 131578)
Link: https://ncbi.nlm.nih.gov/gene/131578
Set type: gene perturbation
Association: gene-gene associations by differential expression of gene A following perturbation of gene B
Measurement: gene expression by L1000 assay

Increased expression (248):
RRAGA MAP7 HS2ST1 PLIN2 SLC27A2 DNAJA3 AXL TXLNA CPS1 NOTCH2NLA MCOLN1 MBD1 KDM5D RBPMS ADGRF5 MTUS1 IGFBP1 PBX1 NID1 SLCO1B3 AQP1 NFIB PTPRN2 OLFM1 DEGS1
RAPGEF5 SORD TNS3 MMP1 UGT2B17 IFT74 RPS4Y1 HELLS CPB1 PTCH1 TIMP3 KANK2 EPHB2 SIDT2 UBR4 LGR4 PCSK1 DNAJC12 APOD NUCKS1 COL4A6 LAMB1 KRT1 ZBTB20 NBPF10
ADGRG6 PHACTR2 NOTCH2 ARHGEF40 NMU LGALS13 RASIP1 SRD5A1 ADCY9 SLC39A14 PAN2 HBB GNE COL7A1 TGFBI WFDC1 DENND4C UGT2B15 LSM5 PLCB3 SLC37A4 NR2F2 RXRA DYNLL1 SEMA4C
FASN CHN2 PTGER4 CCP110 EIF1AY NID2 CYP2B6 IGFBP4 GTSE1 DDAH1 NPC1 CD302 FOXM1 REG3A CD40 ANKS1A KANK1 FOCAD ADCY1 CLGN TSC2 MAGEA3 ADARB1 ZC3H4 RUNX3
FANCL KIF1B CROCCP2 TMEM176B HOXC6 PLXNC1 FOXF1 RTN1 TFAP2C ENPP1 CIT LAMA5 TPSAB1 CAMKK2 AKR7A2 HAUS6 ANO1 SLC43A3 CYP26B1 DKFZP586I1420 COL18A1 IMPA2 FGFR1 GUSB CCNF
UNC13B ALDH1A1 GALC HMG20B RERE SNX1 REEP1 CYP39A1 TM9SF3 RRBP1 PROM1 MICAL2 COL4A2 CTBP1 SLC39A8 EHHADH CDKN2C COL6A2 TIMP1 ERLIN2 BTBD3 DMD GATA6 SERPINF1 MERTK
MYRIP VCP NPY1R NCOR2 SLC75A1 NUP43 COL15A1 CD93 SRGAP3 APLP2 SUV39H1 PRPS2 DYNC1H1 MYO1D NSF CXCL11 HMGN5 RMND5A CEACAM5 ASXL2 PRKDC UBE4A KIF14 TGFB1I1 UGT2B4
MPHOSPH9 PLXNB2 ETS2 TMEM158 PRDX2 RNF43 HOXD1 ICMT KLHL23 LEPROTL1 HPCAL1 MATN2 SS18L1 CSE1L KIF18B HERC2 INSR IPO9 GSTA4 CPA3 GAPDH SLC35E2B FANCG NDC80 IL18
GRAMD4 GUSBP3 OLFML2A DROSHA PPP3CA SLC20A1 DCLK1 CXCL6 PNPLA6 MLEC RBM26 VWF ANKRD17 ACKR3 VCL MED13L EPAS1 ARL6IP1 TDO2 RPN2 CASP10 NAT1 FNBP1 SRC DAPK1
CLTA AHI1 HMGN3 MCF2L PER3 EPB41L3 SLC26A2 RNF38 PPP1R10 ADH6 DPYSL2 EXPH5 CSAD SCRIB CEP43 NR2F1 JADE2 TUBGCP3 SDC3 PRR11 TOB1 KIF20A TNFSF13B

Decreased expression (250):
SSBP2, S100P, AKAP8, LTF, CRYAB, TPM4, S100A9, TCL1A, CXCL8, FOLR1, CALB1, BEX4, LY96, MME, XIC, FXYD3, FIS1, PEG3, SLN, CD9, H2AC6, TIMM22, ID3, CD52, PLAUR,
GPRC5A, MYBPC1, PRKAR2B, RGCC, ISG20, ZIC1, HTRA1, NT5E, CD59, SLC4A4, KRT7, MMP9, KRT19, TNNC1, G0S2, CDK14, DOK5, RRAGD, TSPAN1, GADD45A, CDKN1A, CHI3L1, PEG10, TAGLN2, ID4,
PENK, IFRD2, SCGB2A1, MAL, SELENOT, MZB1, LTB, INHBA, S100A14, MAFF, CAPG, DEPP1, WIF1, TACSTD2, PLBD1, HSPA1A, PLCB1, ANXA1, CSTA, CLDN7, STC2, PPP1R1A, H1-2, TNFRSF12A, SERPINB2,
FHL1, SERPINB8, MDK, EVI2A, MYL1, S100A8, NUDT9, BAMBI, ALOX5AP, POLDIP2, CCL20, EMP1, KRT23, GPNMB, CDH3, POSTN, RNF167, SPINK1, PLAAT4, DEPTOR, TNNC2, YPEL5, BTF3P11, BMP2, CD79A,
CYB5A, SERPINA3, ACTA1, SFRP4, ITGAM, POU2AF1, SLPI, LAT2, ASNS, CD79B, LCN2, FABP7, HSPB1, TDRD12, SPRR3, DNAJB9, PDE4DIP, MSMO1, CAST, SGCE, PTN, PDCD10, HMOX1, RASGRP1, RNF7,
FST, EYA2, IDI1, MMP7, ARHGEF6, CAPZA2, F3, CTSE, CIAO3, MYL11, TFRC, TRIP6, COX7A2L, TIPARP, PMAIP1, KRT13, MYL2, IL1RN, TNNI2, GPR137B, UCHL1, RELB, DNMT3A, PPP1R3C, GPX1,
ATP5MJ, TTN, RGS4, IL2RG, PKIA, ANK2, TSPAN8, CAMP, SINHCAF, TPST2, IFI30, AUTS2, CD22, DDA1, ATF3, RBM34, MRPL18, CLDN8, CLTB, UBE2L6, ACAT2, TMEM243, ETHE1, NCF1C, LRRC17,
HSPB7, EMX2, ACTA2, LAMTOR5, AKAP12, PADI2, PDP1, DEF8, TREM1, C1orf54, TNNI1, HK2, PF4, CHST2, REEP5, BUD31, LOX, PHF11, HAS1, SH3BGR, CHI3L2, FOXG1, STEAP1, RRS1, DAZAP2,
RCAN1, TCAP, CD3D, EFEMP1, CEBPG, YIPF5, ITGB7, TP53I3, PEA15, KRT6A, VAMP8, ZNF43, AEN, RHCG, SRCAP, H2BC12, E2F2, CRABP1, EIF2S3, NSA2, CYP17A1, PPBP, MIR22HG, CKM, PAM,
RND3, NUPR1, P2RX5, ZNHIT1, KPNA4, CTSG, AK1, PPP1R16B, GRB7, NCBP2, SERPINB1, DKK3, CLIC5, THBS2, CORO2B, SPINT2, TAF10, DDIT4, STK26, FOS, AP1S1, TPM3, TREM2, HSPH1, MB
